Organism: Homo sapiens
Source: Harmonizome dataset Carcinogenome Chemical Perturbation Carcinogenicity Signatures
Set type: small molecule perturbation
Association: gene-small molecule perturbation associations by differential expression of gene following small molecule perturbation
Measurement: gene expression by L1000 assay

Increased expression (13):
- CXCR4 (C-X-C motif chemokine receptor 4)
- SPAG4 (sperm associated antigen 4)
- RRS1 (regulator of ribosome synthesis 1)
- EIF1AY (eukaryotic translation initiation factor 1A Y-linked)
- KDM5D (lysine demethylase 5D)
- ABCC5 (ATP binding cassette subfamily C member 5)
- KIF5C (kinesin family member 5C)
- WFS1 (wolframin ER transmembrane glycoprotein)
- H2BC21 (H2B clustered histone 21)
- TMPRSS11D (transmembrane serine protease 11D)
- ALG8 (ALG8 alpha-1,3-glucosyltransferase)
- USP9Y (ubiquitin specific peptidase 9 Y-linked)
- GFOD1 (Gfo/Idh/MocA-like oxidoreductase domain containing 1)

Decreased expression (20):
DSG2, PCNA, STXBP2, TES, CAB39, CCDC86, MAP4K4, STAP2, UFM1, SMC1A, PFN1, NUP93, CBR3, DDIT4, TIMP1, SORBS3, KLHL21, DDRGK1, EXOSC4, PANK2

Gene set: CRCGN015_MCF10A.WT.HP_24H:P18
amsonic acid 11.17 um perturbation at 24 h in MCF10A.WT.HP (Carcinogenome)
